Organism: Homo sapiens
Source: Enrichr library LINCS L1000 Chem Pert
Set type: genes differentially expressed after treatment with a drug or compound
Resource: https://clue.io/

Up-regulated or higher (68):
ABCA5 ADH5 AKR1C2 AKR1C3 ANP32A ASRGL1 ATP11B ATP2C1 BEX4 BSPRY C5 CCL25 CDH3 CDHR1 CENPC CNTN1 COL8A2 CPA4 CRY2 DICER1 DNAH9 DNMT3L EML3 EPN2 ETV2
GADD45A HSP90B1 HSPA13 HSPH1 HTR3A IGFBP1 IGHM JUN KCNK7 KLHL21 LDB3 MAIP1 MELK MVB12B NQO2 NREP PEA15 PHGDH PKLR PLXNA1 POLG2 PPP1R14B PRKAG2 PTMA RBM15B
RFX1 RIMS2 RITA1 RNASEH2A RPA2 RPL18 SLC30A10 SLC3A2 SMYD3 SNAPC3 SOD2 SOX11 SPINK2 SSBP2 STX1A TBC1D1 ZC3H7B ZNF586

Down-regulated or lower (41):
ABCB6, ACSBG1, ALOX5AP, ARHGAP35, ARIH2, ATG9A, ATP6V1D, BAD, BMAL1, C14orf93, CACNB2, CARMIL1, CCL18, CNMD, CREB3L1, CTNNA1, DAG1, EFCAB11, ELAVL4, EPAS1, FOXG1, GPRASP3, ITCH, KAT8, LINC01565,
MAPKBP1, NR3C1, NR3C2, NRSN2, NRTN, PLSCR1, TAF1A, WWC2, ZNF148, ZNF839, ZNF84, ZNF93, ZNHIT1, ZNRF4, ZP2, ZRSR2

Set: CPC006 HEPG2 6H-BRD-K41859756-10.0
